Tucidinostat_SW 1088
Homo sapiens, Harmonizome dataset Tahoe Therapeutics Tahoe 100M Perturbation Atlas

Tucidinostat perturbation in SW 1088 cell line (Tahoe Therapeutics)

Set type: drug perturbation
Association: gene-drug perturbation associations by differential expression of gene following drug perturbation
Measurement: gene expression by RNA-seq

Increased expression (100):
- TIMP3 (TIMP metallopeptidase inhibitor 3)
- GBE1 (1,4-alpha-glucan branching enzyme 1)
- FNDC3B (fibronectin type III domain containing 3B)
- CXCL8 (C-X-C motif chemokine ligand 8)
- TRIO (trio Rho guanine nucleotide exchange factor)
- IL6 (interleukin 6)
- SERPINE2 (serpin family E member 2)
- POTEF (POTE ankyrin domain family member F)
- BRD2 (bromodomain containing 2)
- PRELID2 (PRELI domain containing 2)
- TPST1 (tyrosylprotein sulfotransferase 1)
- ZSWIM6 (zinc finger SWIM-type containing 6)
- SMURF1 (SMAD specific E3 ubiquitin protein ligase 1)
- SOD2 (superoxide dismutase 2)
- HIVEP2 (HIVEP zinc finger 2)
- VEGFA (vascular endothelial growth factor A)
- LIMS1 (LIM zinc finger domain containing 1)
- NAV1 (neuron navigator 1)
- HSP90AA1 (heat shock protein 90 alpha family class A member 1)
- LPP (LIM domain containing preferred translocation partner in lipoma)
- RUNX1 (RUNX family transcription factor 1)
- NCOR2 (nuclear receptor corepressor 2)
- IGFBP3 (insulin like growth factor binding protein 3)
- TMEM158 (transmembrane protein 158)
- HSPA9 (heat shock protein family A (Hsp70) member 9)
- COL5A1 (collagen type V alpha 1 chain)
- PHF21A (PHD finger protein 21A)
- UBE2D3 (ubiquitin conjugating enzyme E2 D3)
- MYH9 (myosin heavy chain 9)
- FNIP1 (folliculin interacting protein 1)
- FBXL7 (F-box and leucine rich repeat protein 7)
- INTS6 (integrator complex subunit 6)
- DST (dystonin)
- TENT5A (terminal nucleotidyltransferase 5A)
- F3 (coagulation factor III, tissue factor)
- NBAS (NBAS subunit of NRZ tethering complex)
- VEGFC (vascular endothelial growth factor C)
- CLIC4 (CLIC family member 4)
- ACTR2 (actin related protein 2)
- ABL2 (ABL proto-oncogene 2, non-receptor tyrosine kinase)
- PDIA3 (protein disulfide isomerase family A member 3)
- MSN (moesin)
- GRB10 (growth factor receptor bound protein 10)
- NABP1 (nucleic acid binding protein 1)
- ITGA2 (integrin subunit alpha 2)
- PTGES2 (prostaglandin E synthase 2)
- MGAT5 (alpha-1,6-mannosylglycoprotein 6-beta-N-acetylglucosaminyltransferase)
- EGFR (epidermal growth factor receptor)
- SIPA1L1 (signal induced proliferation associated 1 like 1)
- ROBO1 (roundabout guidance receptor 1)
- PFKFB4 (6-phosphofructo-2-kinase/fructose-2,6-biphosphatase 4)
- CRIM1 (cysteine rich transmembrane BMP regulator 1)
- MMP12 (matrix metallopeptidase 12)
- BASP1 (brain abundant membrane attached signal protein 1)
- ASAP1 (ArfGAP with SH3 domain, ankyrin repeat and PH domain 1)
- SAMD4A (sterile alpha motif domain containing 4A)
- RAD51B (RAD51 paralog B)
- LSAMP (limbic system associated membrane protein)
- SBF2 (SET binding factor 2)
- NFE2L1 (NFE2 like bZIP transcription factor 1)
- DPYSL2 (dihydropyrimidinase like 2)
- HSPA5 (heat shock protein family A (Hsp70) member 5)
- HSP90B1 (heat shock protein 90 beta family member 1)
- OPTN (optineurin)
- SLC41A2 (solute carrier family 41 member 2)
- KDM3B (lysine demethylase 3B)
- HYCC1 (hyccin PI4KA lipid kinase complex subunit 1)
- MYO1E (myosin IE)
- TNIP1 (TNFAIP3 interacting protein 1)
- OSBPL8 (oxysterol binding protein like 8)
- FGFR1 (fibroblast growth factor receptor 1)
- FER (FER tyrosine kinase)
- TMF1 (TATA element modulatory factor 1)
- RAI14 (retinoic acid induced 14)
- HERC4 (HECT and RLD domain containing E3 ubiquitin protein ligase 4)
- EIF4G3 (eukaryotic translation initiation factor 4 gamma 3)
- FAM13B (family with sequence similarity 13 member B)
- NEDD4L (NEDD4 like E3 ubiquitin protein ligase)
- INSIG2 (insulin induced gene 2)
- ZC3HAV1 (zinc finger CCCH-type containing, antiviral 1)
- ANKHD1 (ankyrin repeat and KH domain containing 1)
- ERC1 (ELKS/RAB6-interacting/CAST family member 1)
- COPB1 (coat protein complex I subunit beta 1)
- RNF145 (ring finger protein 145)
- AAK1 (AP2 associated kinase 1)
- MAGT1 (magnesium transporter 1)
- CANX (calnexin)
- CDH13 (cadherin 13)
- HNRNPC (heterogeneous nuclear ribonucleoprotein C)
- CUX1 (cut like homeobox 1)
- ZNF638 (zinc finger protein 638)
- KTN1 (kinectin 1)
- ATG7 (autophagy related 7)
- MXI1 (MAX interactor 1, dimerization protein)
- PSD3 (pleckstrin and Sec7 domain containing 3)
- SLTM (SAFB like transcription modulator)
- RABGEF1 (RAB guanine nucleotide exchange factor 1)
- MCL1 (MCL1 apoptosis regulator, BCL2 family member)
- PDIA5 (protein disulfide isomerase family A member 5)
- HERPUD1 (homocysteine inducible ER protein with ubiquitin like domain 1)

Decreased expression (100):
GAPDH TMSB10 MT2A COL6A3 HLA-B SPARC MT1X VIM TGFBI LOX LOXL2 B2M LOC112694756 ANXA2 ERRFI1 NAMPT COL1A1 ITGB1 COL1A2 H3-3B CAV1 TMSB4X IGFBP7 LGALS1 UBE2H
CADM1 FKBP10 ERC2 NCOA3 TAGLN2 SMAD3 TXNIP ELF2 CLTC RPL35A PTMA AKAP9 P4HA1 FAF1 PHLDA1 ERO1A RPL34 SRPK2 NRP1 SLC38A1 STC1 PXMP2 MBD5 RNF24 HLA-C
COL6A2 RPL23 COL3A1 MMP14 ARL6IP1 OGA CUL3 EIF2AK1 TPI1 RPS19 HPCAL1 AHNAK FSCN1 AFTPH TANC1 BRWD3 PTPN1 VCL ANKRD12 NRXN3 RICTOR CFDP1 AOPEP ITPR2 SEPTIN10
PCM1 RPS6KC1 ANKRD17 PHKB RPL15 SAR1A CAPZA1 GPCPD1 RPL31 CNOT8 UBE2V1 NKTR ZNF133 CD44 SCD VMP1 ARRDC3 RAP1B UFM1 DIAPH3 HNRNPDL RPS24 AGAP1 LONP2 PAG1
